Gene list: Celecoxib_A-172
Species: Homo sapiens
Database: Harmonizome dataset Tahoe Therapeutics Tahoe 100M Perturbation Atlas
Description: Celecoxib perturbation in A-172 cell line (Tahoe Therapeutics)
Set type: drug perturbation
Association: gene-drug perturbation associations by differential expression of gene following drug perturbation
Measurement: gene expression by RNA-seq

Increased expression (100):
ABCA1, TRIO, DCBLD2, KCNMA1, HSPA5, DLG1, B2M, FLNB, HSP90B1, KLF7, RSAD2, STAT1, P4HA1, DST, BHLHE40, PLOD2, GOLGA4, FNDC3B, CD44, TPM3, RUNX1, RTN4, DCLK2, GBE1, UAP1,
ADAM9, GARS1, NDRG1, MARCKS, IQGAP1, POTEF, CD109, ESYT2, RHOBTB3, ERO1A, P4HB, SQSTM1, SBF2, RNMT, AKT3, MYOF, MSN, DDIT4, ATP13A3, PRKAG2, HELZ, CANX, TEAD1, MAP1B, SPTBN1,
UBA6, NAV2, SETD5, RAI1, OGA, ZNF292, LOXL2, CRIM1, TNIP1, FOSL1, ELL2, AGPAT5, ADM, IFIT2, RNF145, SMG1, ZFP36L1, ETS1, YEATS2, FAM107B, TNKS, RNF24, PRRC2C, PKM, NFE2L1,
MEIS2, HSP90AB1, HIVEP2, YWHAZ, IFIT3, DSPP, XPO1, ARRDC3, NFIX, PABPC1, OPTN, SUCO, PARP14, MXI1, UBC, HILPDA, EGLN1, COPA, MIMS1, TGFB1, AFF4, TNFRSF10B, CALR, ADAM17, SKIC3

Decreased expression (100):
PLAT, CDH13, IGFBP3, ADAMTS6, SLC39A11, VIM, AKAP12, TPT1, INTS6, S100A10, PODXL, RPL37A, TM4SF1, CAVIN1, COL3A1, EFNA5, COL5A1, RPS8, SERPINE1, CYTH3, SUCNR1, LOX, GAPDH, RPL35A, RPS24,
FRMD4A, RPL23, MT2A, ABI3BP, EGFR, RPS3, RPL34, DGKG, VCL, RABGEF1, THBS2, CALM1, SIPA1L3, CTSB, HLA-E, BRIP1, AEBP2, DHRSX, IL1RAPL1, TUBB4B, TFPI, RASAL2, FLT1, IPO9, SEMA5A,
HLA-B, SLC5A3, SH3RF1, ADAM32, RPS27A, FTL, RPL12, RPLP1, ACTG1, AHNAK2, RPS17, NABP1, ZBTB20, RPS16, CUX1, MELTF, RPL31, TNS3, RPL9, CSTF3, SORBS2, KCNQ5, COL8A1, WNT2B, SLCO1B3-SLCO1B7,
TMEM158, RPL28, XG, BICD1, RPS14, MRPS6, RPS13, COL1A2, TBCA, CRK, RPS15, SLFN5, DKK3, CCDC138, RPL37, TAS2R14, SDCCAG8, CDK13, ATP1B1, CCND1, NLGN4Y, SPDYA, RPL26, LARP1B, RPLP2
